CPC008 HEPG2 6H-vu0418934-2-10.0
Homo sapiens, Enrichr library LINCS L1000 Chem Pert

Set type: genes differentially expressed after treatment with a drug or compound
Resource: https://clue.io/

Up-regulated or higher (110):
- ERAP1 (endoplasmic reticulum aminopeptidase 1)
- APOO (apolipoprotein O)
- ALDH9A1 (aldehyde dehydrogenase 9 family member A1)
- PPARG (peroxisome proliferator activated receptor gamma)
- SLC2A6 (solute carrier family 2 member 6)
- COLGALT2 (collagen beta(1-O)galactosyltransferase 2)
- ADH5 (alcohol dehydrogenase 5 (class III), chi polypeptide)
- ANO10 (anoctamin 10)
- NPHP4 (nephrocystin 4)
- CACNA1G (calcium voltage-gated channel subunit alpha1 G)
- BCLAF1 (BCL2 associated transcription factor 1)
- CD300A (CD300a molecule)
- MVB12B (multivesicular body subunit 12B)
- GTF2H3 (general transcription factor IIH subunit 3)
- CLEC4M (C-type lectin domain family 4 member M)
- CRYGA (crystallin gamma A)
- ACSL1 (acyl-CoA synthetase long chain family member 1)
- CAPG (capping actin protein, gelsolin like)
- BPESC1 (blepharophimosis, epicanthus inversus and ptosis candidate 1)
- APC (APC regulator of Wnt signaling pathway)
- CA4 (carbonic anhydrase 4)
- GADD45B (growth arrest and DNA damage inducible beta)
- AASS (aminoadipate-semialdehyde synthase)
- GRIK1 (glutamate ionotropic receptor kainate type subunit 1)
- AAK1 (AP2 associated kinase 1)
- CETN1 (centrin 1)
- C11orf71 (chromosome 11 open reading frame 71)
- NKAPD1 (NKAP domain containing 1)
- FDFT1 (farnesyl-diphosphate farnesyltransferase 1)
- STIMATE (STIM activating enhancer)
- CDC40 (cell division cycle 40)
- SLC5A6 (solute carrier family 5 member 6)
- PLCE1 (phospholipase C epsilon 1)
- C1orf35 (chromosome 1 open reading frame 35)
- SIRT3 (sirtuin 3)
- GRN (granulin precursor)
- ACVR1 (activin A receptor type 1)
- ZC3H7B (zinc finger CCCH-type containing 7B)
- HLA-DRA (major histocompatibility complex, class II, DR alpha)
- OGFRL1 (opioid growth factor receptor like 1)
- ENTREP3 (endosomal transmembrane epsin interactor 3)
- TANK (TRAF family member associated NFKB activator)
- LAP3 (leucine aminopeptidase 3)
- CARHSP1 (calcium regulated heat stable protein 1)
- BCR (BCR activator of RhoGEF and GTPase)
- KIF5C (kinesin family member 5C)
- ISYNA1 (inositol-3-phosphate synthase 1)
- DKK3 (dickkopf Wnt signaling pathway inhibitor 3)
- ATP5F1D (ATP synthase F1 subunit delta)
- TCP11L1 (t-complex 11 like 1)
- BLVRB (biliverdin reductase B)
- ERAL1 (Era like 12S mitochondrial rRNA chaperone 1)
- EIF3M (eukaryotic translation initiation factor 3 subunit M)
- DNTTIP2 (deoxynucleotidyltransferase terminal interacting protein 2)
- CLDN15 (claudin 15)
- TCERG1 (transcription elongation regulator 1)
- ZNF148 (zinc finger protein 148)
- LEPR (leptin receptor)
- PTK2B (protein tyrosine kinase 2 beta)
- CDH3 (cadherin 3)
- CARMIL1 (capping protein regulator and myosin 1 linker 1)
- KIR2DS5 (killer cell immunoglobulin like receptor, two Ig domains and short cytoplasmic tail 5)
- ARG2 (arginase 2)
- NOSIP (nitric oxide synthase interacting protein)
- CCDC144A (coiled-coil domain containing 144A)
- ADAM17 (ADAM metallopeptidase domain 17)
- JPT2 (Jupiter microtubule associated homolog 2)
- FLJ42627 (uncharacterized LOC645644)
- ENDOU (endonuclease, poly(U) specific)
- IFT122 (intraflagellar transport 122)
- AP3D1 (adaptor related protein complex 3 subunit delta 1)
- ITGB3BP (integrin subunit beta 3 binding protein)
- KATNA1 (katanin catalytic subunit A1)
- CYP51A1 (cytochrome P450 family 51 subfamily A member 1)
- ARHGAP22 (Rho GTPase activating protein 22)
- FSTL3 (follistatin like 3)
- FAIM (Fas apoptotic inhibitory molecule)
- PSMB8 (proteasome 20S subunit beta 8)
- CLEC2B (C-type lectin domain family 2 member B)
- PLS1 (plastin 1)
- CEP76 (centrosomal protein 76)
- APBA1 (amyloid beta precursor protein binding family A member 1)
- CHD1L (chromodomain helicase DNA binding protein 1 like)
- GHR (growth hormone receptor)
- CPD (carboxypeptidase D)
- ITPR1 (inositol 1,4,5-trisphosphate receptor type 1)
- KLHL21 (kelch like family member 21)
- RHOV (ras homolog family member V)
- CYP4A11 (cytochrome P450 family 4 subfamily A member 11)
- SH3BP5 (SH3 domain binding protein 5)
- RAC2 (Rac family small GTPase 2)
- CASP6 (caspase 6)
- ADCY2 (adenylate cyclase 2)
- TLCD3A (TLC domain containing 3A)
- CA14 (carbonic anhydrase 14)
- ECH1 (enoyl-CoA hydratase 1)
- ABCA4 (ATP binding cassette subfamily A member 4)
- PAX4 (paired box 4)
- APC2 (APC regulator of Wnt signaling pathway 2)
- EPS8L2 (EPS8 signaling adaptor L2)
- BIRC2 (baculoviral IAP repeat containing 2)
- ATP11A (ATPase phospholipid transporting 11A)
- SLC14A2 (solute carrier family 14 member 2)
- ARFGAP1 (ARF GTPase activating protein 1)
- CTTN (cortactin)
- CBLB (Cbl proto-oncogene B)
- HDAC6 (histone deacetylase 6)
- REEP5 (receptor accessory protein 5)
- DBH (dopamine beta-hydroxylase)
- BRAP (BRCA1 associated protein)

Down-regulated or lower (34):
MELK, TM4SF1, CD81, IL16, DOCK9, SOX11, ANK2, MTCL1, DAXX, IGHM, ASPN, TP53BP2, EGFR, BCL7A, NRTN, AHCYL2, ALPG, CFAP68, PMAIP1, MYL9, AP3S2, ATP9A, AP2S1, AQP1, ELAVL1,
ABCE1, ZNF862, COPS7B, OXCT1, ASB1, CUL4B, BMAL1, AOX1, NRSN2
